LJP006 HS578T 24H-PHA-793887-10
Homo sapiens, Enrichr library LINCS L1000 Chem Pert

Set type: genes differentially expressed after treatment with a drug or compound
Resource: https://clue.io/

Up-regulated or higher (153):
ADA, ADH1B, ADIRF, AIF1, ALDH5A1, AMFR, ANKRD36B, ANXA11, AQP3, ASPN, ASS1, ATF3, BCL11A, BLNK, C3, CAMP, CAPN1, CCL8, CD2, CD3D, CD4, CD84, CD8A, CD9, CDH1,
CFD, CILP, CLIC2, COBLL1, COL10A1, COL11A1, COL4A5, CPE, CPVL, CSRP2, CTSV, CTSW, CTTN, CXADR, CXCL14, CXCL8, CYB5R1, CYCS, DUSP4, EFEMP1, EFHC2, EGR1, EPCAM, EPHX1, ERBB4,
EXPH5, F11R, F13A1, F2RL1, FAM171A1, FBLN1, FCGR3B, FGFR3, FGL2, FHL1, FOLR1, FYB1, FZD5, GABARAPL1, GALNT6, GHR, GNAI1, GPC4, GPM6A, GPNMB, GUCY1A1, GULP1, H1-2, HLA-DQA1, HMGN5,
IDS, IL13RA2, IL17RB, IL18, IL1A, IL1R1, IL7R, ISYNA1, ITM2C, KLHL21, KNG1, KRAS, KRT18, LAMP3, LSR, LTBP1, MAGEA3, MAN1A1, MAOA, MAOB, MFAP3L, MFAP5, MMP1, MMP9, NMU,
NPTX2, NR4A2, NTS, OLR1, P4HA1, PDE2A, PERP, PGGHG, PLAGL1, PLBD1, PLLP, PPT1, PRKAR2B, PRKCI, PRKCQ, PTGDS, RBP4, RNF130, SCGB1D2, SCNN1A, SELENBP1, SELENOP, SEMA3C, SEPTIN6, SERINC5,
SERPINA5, SERPINF1, SERPING1, SFRP4, SH3BGRL, SLC46A3, SLC6A8, SOD2, SPDEF, SPINT1, SPINT2, SPON1, STC1, SYBU, SYNGR2, TMEM231, TPD52, TPP1, TRBC1, TSPAN13, TSPAN7, TYROBP, VAV3, VNN1, WFDC2,
XIST, ZDHHC11, ZNF331

Down-regulated or lower (80):
- ABL1 (ABL proto-oncogene 1, non-receptor tyrosine kinase)
- ADM (adrenomedullin)
- ADO (2-aminoethanethiol dioxygenase)
- AKR1B10 (aldo-keto reductase family 1 member B10)
- APOBEC3B (apolipoprotein B mRNA editing enzyme catalytic subunit 3B)
- BASP1 (brain abundant membrane attached signal protein 1)
- CALML3 (calmodulin like 3)
- CALML5 (calmodulin like 5)
- CCNA2 (cyclin A2)
- CDC20 (cell division cycle 20)
- CLTA (clathrin light chain A)
- CSE1L (chromosome segregation 1 like)
- DDIT4 (DNA damage inducible transcript 4)
- DNAJA3 (DnaJ heat shock protein family (Hsp40) member A3)
- DNAJB1 (DnaJ heat shock protein family (Hsp40) member B1)
- ELAVL1 (ELAV like RNA binding protein 1)
- EZH2 (enhancer of zeste 2 polycomb repressive complex 2 subunit)
- FOSL1 (FOS like 1, AP-1 transcription factor subunit)
- FZD7 (frizzled class receptor 7)
- GABRP (gamma-aminobutyric acid type A receptor subunit pi)
- GLOD4 (glyoxalase domain containing 4)
- GRB10 (growth factor receptor bound protein 10)
- HMGCS1 (3-hydroxy-3-methylglutaryl-CoA synthase 1)
- HMOX1 (heme oxygenase 1)
- HSPA8 (heat shock protein family A (Hsp70) member 8)
- IDI1 (isopentenyl-diphosphate delta isomerase 1)
- JCHAIN (joining chain of multimeric IgA and IgM)
- KDM3A (lysine demethylase 3A)
- KEAP1 (kelch like ECH associated protein 1)
- KIF20A (kinesin family member 20A)
- KRT15 (keratin 15)
- KRT7 (keratin 7)
- LASP1 (LIM and SH3 protein 1)
- MALL (mal, T cell differentiation protein like)
- MARCKS (myristoylated alanine rich protein kinase C substrate)
- MARCKSL1 (MARCKS like 1)
- MGP (matrix Gla protein)
- MKI67 (marker of proliferation Ki-67)
- MKNK2 (MAPK interacting serine/threonine kinase 2)
- MMP7 (matrix metallopeptidase 7)
- MYBPC1 (myosin binding protein C1)
- NES (nestin)
- NUP62 (nucleoporin 62)
- PACSIN2 (protein kinase C and casein kinase substrate in neurons 2)
- PBX1 (PBX homeobox 1)
- PCNA (proliferating cell nuclear antigen)
- PLIN2 (perilipin 2)
- PLK1 (polo like kinase 1)
- PLK2 (polo like kinase 2)
- POU2AF1 (POU class 2 homeobox associating factor 1)
- PSMD11 (proteasome 26S subunit, non-ATPase 11)
- PSMG1 (proteasome assembly chaperone 1)
- PTTG1 (PTTG1 regulator of sister chromatid separation, securin)
- PTX3 (pentraxin 3)
- RFTN1 (raftlin, lipid raft linker 1)
- RPS11 (ribosomal protein S11)
- RRM2 (ribonucleotide reductase regulatory subunit M2)
- SCAND1 (SCAN domain containing 1)
- SERPINB2 (serpin family B member 2)
- SLC16A3 (solute carrier family 16 member 3)
- SMAD3 (SMAD family member 3)
- SMC4 (structural maintenance of chromosomes 4)
- SRC (SRC proto-oncogene, non-receptor tyrosine kinase)
- SYNCRIP (synaptotagmin binding cytoplasmic RNA interacting protein)
- TCN1 (transcobalamin 1)
- TIMM9 (translocase of inner mitochondrial membrane 9)
- TIPARP (TCDD inducible poly(ADP-ribose) polymerase)
- TM4SF1 (transmembrane 4 L six family member 1)
- TNFRSF11B (TNF receptor superfamily member 11b)
- TPX2 (TPX2 microtubule nucleation factor)
- TRAM2 (translocation associated membrane protein 2)
- TXLNA (taxilin alpha)
- TXNRD1 (thioredoxin reductase 1)
- TYMS (thymidylate synthetase)
- UBE2C (ubiquitin conjugating enzyme E2 C)
- USP22 (ubiquitin specific peptidase 22)
- WNT5A (Wnt family member 5A)
- XBP1 (X-box binding protein 1)
- ZFP36L1 (ZFP36 like 1 zinc finger CCCH-type)
- ZIC1 (Zic family zinc finger 1)
